Set: Methyl aminolevulinate (hydrochloride)_hTERT-HPNE
Species: Homo sapiens
Database: Harmonizome dataset Tahoe Therapeutics Tahoe 100M Perturbation Atlas
Description: Methyl aminolevulinate (hydrochloride) perturbation in hTERT-HPNE cell line (Tahoe Therapeutics)
Set type: drug perturbation
Association: gene-drug perturbation associations by differential expression of gene following drug perturbation
Measurement: gene expression by RNA-seq

Increased expression (100):
MMAB, AKAP12, B2M, MYH9, P4HB, VEGFA, FTH1, SPARC, JARID2, GOLGA4, VMP1, COL6A1, ARHGAP21, ADAMTS6, COPA, PRRC2C, ADM, MYO10, SRRM2, PABPC1, SETD5, BNIP3L, MAP4K4, RPS6, SIPA1L3,
MMP12, UBR5, UBA6, TMEM165, RBPJ, TMF1, ASAP1, HIVEP2, P4HA1, ATP13A3, ITPR1, AKAP13, NBAS, SEC31A, DIP2C, PDXDC1, SGIP1, PICALM, ARIH1, ENO2, ANKRD11, GFPT1, RPS12, FNDC3A, RNF145,
MSN, DNER, TTC3, ADAM9, NAV1, TIMP2, PDE8A, EEF2, DSCAM, PRKG1, TAF15, LRRFIP2, CLMP, YBX1, CLIP2, GPHN, HNRNPC, ZCCHC7, CALR, PDLIM5, CHD1, NKTR, GALNT2, AKAP9, ZNF148,
FMNL2, RPS18, CALD1, WAC, TPM3, CTBP2, RARS1, NOTCH2, RPL21, BHLHE40, ZFP36L1, RPL11, TFG, SEC61A1, MGAT5, RPS6KA3, PIK3R3, MARK3, NUP58, MYL6, RPL26, MED13L, TNS1, COL5A3, PITPNC1

Decreased expression (100):
- HSPA5 (heat shock protein family A (Hsp70) member 5)
- GAPDH (glyceraldehyde-3-phosphate dehydrogenase)
- FN1 (fibronectin 1)
- TMSB10 (thymosin beta 10)
- GREM1 (gremlin 1, DAN family BMP antagonist)
- PAPPA (pappalysin 1)
- COL1A1 (collagen type I alpha 1 chain)
- CXCL8 (C-X-C motif chemokine ligand 8)
- MMP1 (matrix metallopeptidase 1)
- NALF1 (NALCN channel auxiliary factor 1)
- ACTG1 (actin gamma 1)
- INHBA (inhibin subunit beta A)
- ASPH (aspartate beta-hydroxylase)
- DCBLD2 (discoidin, CUB and LCCL domain containing 2)
- IER3 (immediate early response 3)
- SOD2 (superoxide dismutase 2)
- COL6A3 (collagen type VI alpha 3 chain)
- MAML2 (mastermind like transcriptional coactivator 2)
- OSMR (oncostatin M receptor)
- NDRG1 (N-myc downstream regulated 1)
- COL1A2 (collagen type I alpha 2 chain)
- LOXL2 (lysyl oxidase like 2)
- COL4A2 (collagen type IV alpha 2 chain)
- PGK1 (phosphoglycerate kinase 1)
- LDHA (lactate dehydrogenase A)
- NT5E (5'-nucleotidase ecto)
- ADGRB3 (adhesion G protein-coupled receptor B3)
- VIM (vimentin)
- ITGA2 (integrin subunit alpha 2)
- STC1 (stanniocalcin 1)
- TFPI (tissue factor pathway inhibitor)
- LOC112694756 (uncharaterized LOC112694756)
- CAVIN1 (caveolae associated protein 1)
- ITGB1 (integrin subunit beta 1)
- EMP1 (epithelial membrane protein 1)
- NAMPT (nicotinamide phosphoribosyltransferase)
- ROBO2 (roundabout guidance receptor 2)
- EXT1 (exostosin glycosyltransferase 1)
- HSP90AA1 (heat shock protein 90 alpha family class A member 1)
- CCND1 (cyclin D1)
- PLPP3 (phospholipid phosphatase 3)
- NFKBIZ (NFKB inhibitor zeta)
- ERO1A (endoplasmic reticulum oxidoreductase 1 alpha)
- ZBTB38 (zinc finger and BTB domain containing 38)
- EPAS1 (endothelial PAS domain protein 1)
- DPYD (dihydropyrimidine dehydrogenase)
- FNDC3B (fibronectin type III domain containing 3B)
- SMAD3 (SMAD family member 3)
- ADAMTS16 (ADAM metallopeptidase with thrombospondin type 1 motif 16)
- PLOD2 (procollagen-lysine,2-oxoglutarate 5-dioxygenase 2)
- CAV1 (caveolin 1)
- EIF4G3 (eukaryotic translation initiation factor 4 gamma 3)
- ZEB1 (zinc finger E-box binding homeobox 1)
- ITGA3 (integrin subunit alpha 3)
- HNRNPA2B1 (heterogeneous nuclear ribonucleoprotein A2/B1)
- PDE4B (phosphodiesterase 4B)
- RAI14 (retinoic acid induced 14)
- RUNX1 (RUNX family transcription factor 1)
- BBS9 (Bardet-Biedl syndrome 9)
- IMMP2L (inner mitochondrial membrane peptidase subunit 2)
- MARCKS (myristoylated alanine rich protein kinase C substrate)
- TPT1 (tumor protein, translationally-controlled 1)
- HDLBP (high density lipoprotein binding protein)
- RPL27A (ribosomal protein L27a)
- YWHAZ (tyrosine 3-monooxygenase/tryptophan 5-monooxygenase activation protein zeta)
- HLA-E (major histocompatibility complex, class I, E)
- RPS24 (ribosomal protein S24)
- ARF1 (ARF GTPase 1)
- RBMS3 (RNA binding motif single stranded interacting protein 3)
- THBS2 (thrombospondin 2)
- RTN4 (reticulon 4)
- RYBP (RING1 and YY1 binding protein)
- FRMD4A (FERM domain containing 4A)
- TXNRD1 (thioredoxin reductase 1)
- HLA-C (major histocompatibility complex, class I, C)
- HIF1A (hypoxia inducible factor 1 subunit alpha)
- RPL38 (ribosomal protein L38)
- PDE4D (phosphodiesterase 4D)
- SEMA4B (semaphorin 4B)
- SQSTM1 (sequestosome 1)
- SLC6A6 (solute carrier family 6 member 6)
- TRIO (trio Rho guanine nucleotide exchange factor)
- SYAP1 (synapse associated protein 1)
- ANKRD12 (ankyrin repeat domain 12)
- POLR2A (RNA polymerase II subunit A)
- CALU (calumenin)
- CKAP4 (cytoskeleton associated protein 4)
- HMGB1 (high mobility group box 1)
- UBB (ubiquitin B)
- CHSY1 (chondroitin sulfate synthase 1)
- NRP1 (neuropilin 1)
- TAS2R14 (taste 2 receptor member 14)
- MAGI2 (membrane associated guanylate kinase, WW and PDZ domain containing 2)
- AFAP1 (actin filament associated protein 1)
- VPS13C (vacuolar protein sorting 13 homolog C)
- COL5A2 (collagen type V alpha 2 chain)
- BIRC2 (baculoviral IAP repeat containing 2)
- FRMD6 (FERM domain containing 6)
- FBXL17 (F-box and leucine rich repeat protein 17)
- TPM4 (tropomyosin 4)
